CPC015 HT29 6H-zd 7114 hydrochloride-10.0
Homo sapiens, Enrichr library LINCS L1000 Chem Pert

Set type: genes differentially expressed after treatment with a drug or compound
Resource: https://clue.io/

Up-regulated or higher (55):
ADAM17 AKIRIN2-AS1 AKR1A1 ANK2 ARHGAP19 ARHGAP22 CCND2 CD4 COPZ1 CTSE DDX31 DKFZP434A062 DKK3 FOXC2 FPGS HUS1 IER3 IL21R IL22RA1 IL6ST INTS9 IQGAP1 ITIH4 JMJD7 KCNK15
KCNK5 KDELR2 KDM4B KRIT1 KTN1 LAMP2 MACO1 MPZL1 MSX1 NCR1 NOX1 NPHS1 NRIP3 PDK3 POU4F3 PPFIBP2 PPP1R7 PRAMEF11 PRKCI PROM1 PRPF18 TAF4 TMEM106C UCP3 WASHC4
WWC2 XK ZNF787 ZNHIT3 ZNHIT6

Down-regulated or lower (18):
FGF5, CROCC, ADGRB1, CLTA, ADRB1, CLASP2, AKR1C1, DUSP1, HNRNPL, ADCK2, LPGAT1, CCL18, AGL, ATP2C1, BAHD1, ATP2B2, ATXN7L1, HOOK1
